Organism: Homo sapiens
Source: Enrichr library LINCS L1000 Chem Pert
Set type: genes differentially expressed after treatment with a drug or compound
Resource: https://clue.io/

Up-regulated or higher (50):
AGER, AHCYL2, ALDH18A1, ALDH6A1, APIP, APOE, APOOL, ASRGL1, BLOC1S1, CBLL1, CCDC25, CEP85, CMPK1, CNOT8, COL4A3, CSGALNACT2, DPF2, EPRS1, FUBP1, GMFB, GNAT1, GNG11, GUF1, HESX1, HMBS,
IFI44L, IL17RB, INTS3, KRAS, LHCGR, MAU2, MBNL1, MPP3, NOTCH2, OLFML2B, PCMT1, POLB, PPIG, PRB1, RECK, SLC29A1, SLC35F2, SYT1, TAFAZZIN, TMCO1, TMEM106C, TMEM50A, TNFAIP8, TP53BP1, WASHC3

Down-regulated or lower (45):
- CD40 (CD40 molecule)
- ZNF787 (zinc finger protein 787)
- CLN3 (CLN3 lysosomal/endosomal transmembrane protein, battenin)
- AKR1C1 (aldo-keto reductase family 1 member C1)
- LINC00115 (long independently transcribed non-coding RNA 115)
- SNHG20 (small nucleolar RNA host gene 20)
- EPAS1 (endothelial PAS domain protein 1)
- USP6NL (USP6 N-terminal like)
- ERGIC3 (ERGIC and golgi 3)
- EIF1AX (eukaryotic translation initiation factor 1A X-linked)
- HEMK1 (HemK methyltransferase 1, mitochondrial release factors N(5)-glutamine)
- APEH (acylaminoacyl-peptide hydrolase)
- HIC2 (HIC ZBTB transcriptional repressor 2)
- PTPRF (protein tyrosine phosphatase receptor type F)
- HGF (hepatocyte growth factor)
- EFCAB11 (EF-hand calcium binding domain 11)
- HNRNPF (heterogeneous nuclear ribonucleoprotein F)
- CALU (calumenin)
- EP300 (EP300 lysine acetyltransferase)
- CDK16 (cyclin dependent kinase 16)
- NOX4 (NADPH oxidase 4)
- ANKRD12 (ankyrin repeat domain 12)
- CYP4B1 (cytochrome P450 family 4 subfamily B member 1)
- BNC2 (basonuclin zinc finger protein 2)
- PMVK (phosphomevalonate kinase)
- ANKRA2 (ankyrin repeat family A member 2)
- FN1 (fibronectin 1)
- ERAP1 (endoplasmic reticulum aminopeptidase 1)
- QTGAL (queuosine-tRNA galactosyltransferase)
- RAP2A (RAP2A, member of RAS oncogene family)
- ZZEF1 (zinc finger ZZ-type and EF-hand domain containing 1)
- ZYX (zyxin)
- CLINT1 (clathrin interactor 1)
- FERMT2 (FERM domain containing kindlin 2)
- CLCNKB (chloride voltage-gated channel Kb)
- ARHGAP35 (Rho GTPase activating protein 35)
- NTRK2 (neurotrophic receptor tyrosine kinase 2)
- AGL (amylo-alpha-1,6-glucosidase and 4-alpha-glucanotransferase)
- ITGA8 (integrin subunit alpha 8)
- FXYD5 (FXYD domain containing ion transport regulator 5)
- CD81 (CD81 molecule)
- ALMS1 (ALMS1 centrosome and basal body associated protein)
- ANK1 (ankyrin 1)
- ZSCAN12 (zinc finger and SCAN domain containing 12)
- EPHA3 (EPH receptor A3)

Gene list: CPC017 A549 24H-ttnpb-10.0
